Organism: Homo sapiens
Source: Harmonizome dataset LINCS L1000 CMAP Chemical Perturbation Consensus Signatures
Set type: small molecule perturbation
Association: gene-small molecule associations by differential expression of gene following small molecule perturbation
Measurement: gene expression by L1000 assay

Increased expression (14):
HSD17B10, TTN, PAPSS1, MYF5, TNFSF9, CHRNA10, KLHL41, EPN2, BCAS1, FLNC, ELF5, MYH3, CREB3L2, FGF1

Decreased expression (10):
- FGFR2 (fibroblast growth factor receptor 2)
- NGRN (neugrin, neurite outgrowth associated)
- PLIN4 (perilipin 4)
- IFRD2 (interferon related developmental regulator 2)
- DEFA6 (defensin alpha 6)
- JTB (jumping translocation breakpoint)
- TMEM115 (transmembrane protein 115)
- ITGAX (integrin subunit alpha X)
- HSD17B14 (hydroxysteroid 17-beta dehydrogenase 14)
- JRKL (JRK like)

Gene set: BRD-K50281141
